Glomeruli Accurate Modelling Podocytopathy GSE99583 1
Homo sapiens, Enrichr library RNAseq Automatic GEO Signatures Human

Study: GSE99583
Set type: genes differentially expressed between conditions of a GEO RNA-seq study

Up-regulated or higher (250):
AADAC, AADACP1, AC104131.1, ADRA2C, AGAP14P, AIF1L, ALDH5A1, ANKRD46, AP000344.4, AQP7, ARHGAP24, ARHGAP28, ARHGEF16, ARID3B, ARMCX1, ARMCX2, ASS1, ATP8A1, ATXN7L3B, BCAM, BCL2, BMP7, C19orf81, CACNA1H, CATIP,
CCDC102B, CCDC8, CD4, CDO1, CDS1, CECR2, CFAP210, CLDN5, CLIC5, COL6A4P2, COQ8B, CPAMD8, CRB2, CSRNP3, CTD-2138O14.1, CTNND2, CYP2C8, CYP7B1, DCAF8, DEPTOR, DIPK2A, DMRT3, DMRTC1B, DPPA4, DPY19L3,
DSC1, DSG1, EFS, EMILIN2, EPHB6, ERBB4, ESRP1, F13A1, FAAH, FAM171A2, FAM81A, FGFR3, FLRT3, FOS, FRAS1, FREM2, FRMD1, FRMD4B, FZD1, FZD3, GALT, GLUL, GPD1, GPR162, GPX7,
GSTM2, GSTT1, HEPH, HEY2, HRH2, HSD11B2, IFT70A, IFT70B, IFT88, IGSF9B, IL6R, INSYN1, IQCE, ITIH5, ITM2C, JAM3, JHY, KB-1027C11.4, KBTBD7, KCNC3, KCNH3, KCP, KCTD15, KIRREL2, KLK6,
LIM2, LLGL2, LNX1, LRFN2, LRRC27, LRRC4, LRRC4C, LRRC9, MAGEA2, MAGEH1, MAGEL2, MAPK10, METTL24, MFNG, MGMT, MLC1, MRO, MTERF2, MTHFR, MXRA8, MYCN, MYH14, MYO5BP2, NAALAD2, NAP1L2,
NAP1L3, NDN, NEBL, NECTIN1, NEK11, NES, NHERF1, NME8, NOX3, NPHS1, NPHS2, NPR1, NUDT12, NUDT7, OBSL1, OLFM3, OSR2, PBX2, PCDHA10, PCDHA12, PCDHA13, PCDHA2, PCDHAC2, PCMTD2, PDE6B,
PDGFD, PHF21B, PJA1, PKDCC, PKIB, PLAC1, PLCB1, PLPP3, PNMA6B, PODXL, PPP1R16A, PRODH2, PROS1, PRR5, PRSS46P, PRSS50, PSPHP1, PTP4A3, PTPRO, RENBP, RFPL4AP6, RHOU, RNF170, ROBO2, RP11-206L10.17,
RP11-309L24.4, RP11-611L7.2, RP11-632K20.2, RSPH10B, RSPO1, SBSPON, SELENOP, SEMA3F, SENP7, SERINC5, SESN3, SFXN2, SKIDA1, SLC27A3, SLC37A4, SLC7A8, SMO, SMOC2, SMTNL2, SNHG33, SOST, SOX8, SPAG17, SPINK5, STON2,
SULF1, SYT2, TBC1D10C, TCEANC, TCTN1, TFF3, TGFBR3, TIA1, TMEM266, TMEM37, TNNI1, TRABD2B, TRIM13, TRPC6, TRPM3, TSC22D3, TSPAN3, TSPOAP1, TSPYL3, TYRO3, UNC5C, UNC5D, UNGP3, USP51, VAMP8,
WASF3, WASH5P, WNK2, WSCD2, XXBAC-BCX105D18.9, ZBTB37, ZBTB7C, ZDHHC1, ZFP3, ZFP36L2, ZFTA, ZNF124, ZNF14, ZNF154, ZNF253, ZNF316, ZNF354C, ZNF518A, ZNF521, ZNF606, ZNF626, ZNF704, ZNF844, ZNF879, ZSWIM5

Down-regulated or lower (250):
ABCC1, AC013461.1, AC145212.1, ACTN1, ADAM19, ADAM9, ADAMTS5, AFAP1, AKT3, ALDH1A3, ALDH3B1, AMPH, ANKLE2, ANKRD1, ANKRD33B, ANXA5, ANXA8, ANXA8L1, ARF4, ASF1B, ATAD2, ATP8B1, B2M, B4GALNT1, BACE2,
C3orf52, C9orf40, CABYR, CACNG6, CALD1, CAMK4, CAT, CAVIN1, CCDC50, CD109, CD70, CDK2, CDKN2A, CENPK, CEP152, CHCHD2, CHRDL1, CHST3, CLIC4, CNN1, CNN3, COL8A1, COMT, CPNE2, CSRP1,
CTPS1, CYP24A1, DACT1, DAP, DDX3Y, DERA, DOCK10, DONSON, DOP1B, DPYD, DSC3, DSN1, DYSF, EDIL3, EDN1, EHBP1L1, EHD2, EIF2S2, EIF4EBP1, EMB, EPHA2, ERCC2, FANCG, FAT3, FBLIM1,
FBN2, FGF2, FHL2, FIGNL1, FLNC, FOXN3, FRMD6, FSTL3, FXYD5, GARS1, GBP1, GDPD5, GFRA1, GJC1, GLIPR1, GLS, GNB5, GOLT1B, GPRIN1, GREB1L, GREM1, GSTO1, HACD1, HAUS6, HEG1,
HELLS, HHEX, HLA-B, HLA-C, HMGA1, HOXC13, HS3ST3A1, HSPA2, IFFO2, IFI6, IGFBP3, IKBIP, ITPR3, KCNK2, KDELR3, KDM5D, KLHL5, KNTC1, KRTAP2-3, LAYN, LGALS1, LPAR1, LPCAT1, MAP1B, MAP4K4,
MATN3, MCAM, MCM8, MFAP5, MICAL2, MICAL3, MICB, MMS22L, MOXD1, MT1E, MT2A, MTHFD1L, MTHFD2, MYO1B, MYOF, NANS, NAP1L5, NBEAP3, NCEH1, NCF2, NCS1, NDST1, NEK6, NFIB, NMD3,
NNMT, NR3C1, NRG1, NRIP3, NUAK1, NXN, OCIAD2, OR5G5P, OTULIN, PADI1, PALM2AKAP2, PAX6, PCNA, PFKP, PGM1, PGM2L1, PHLDA2, PLEK2, PLEKHA2, PLEKHG4B, PLK2, POLE, PRAC2, PRIM2, PRKDC,
PROCR, PRSS23, PSMB8, PTGIS, PYCR1, RAD1, RAD51C, RCN3, RELT, REXO2, RFC4, RHOD, RND3, RPS4Y1, RRM1, S100A10, SACS, SAMD4A, SCN1B, SEC24D, SERPINB6, SERTAD4, SH3BP4, SH3PXD2A, SHISA9,
SIM2, SLC16A3, SLC20A1, SLC39A8, SLC41A2, SP140L, SPECC1, SPHK1, SRA1, SRD5A1, ST6GALNAC5, STEAP3, SYCP2, SYNM, TACC1, TAGLN, TARS1, TCF19, TCP11L1, TEAD1, TERT, TFRC, TGFB1I1, TGFBI, TLL1,
TLR4, TMEM158, TMSB15A, TPGS2, TPM1, TPM2, TPM4, TRIO, TRPC3, TRPC4, TSPO, TTC39C, UBA6, UBASH3B, ULBP2, VCL, VGLL3, VOPP1, VSIG10, VSIR, WNT2, WNT5B, YARS1, YIF1B, ZFY
